SA-792709
Homo sapiens, Harmonizome dataset LINCS L1000 CMAP Chemical Perturbation Consensus Signatures

Set type: small molecule perturbation
Association: gene-small molecule associations by differential expression of gene following small molecule perturbation
Measurement: gene expression by L1000 assay

Increased expression (1):
HMOX1
